CPC006 A673 6H-ym-155-0.31
Homo sapiens, Enrichr library LINCS L1000 Chem Pert

Set type: genes differentially expressed after treatment with a drug or compound
Resource: https://clue.io/

Up-regulated or higher (169):
PWP1, NQO2, DKK3, BAG4, AASS, ST6GAL1, HIGD1B, ARIH1, DMWD, GOLGA2, CPNE3, TCERG1, ALDH3A1, PRY, AURKA, BOP1, AKTIP, PKLR, AP1M2, APBA1, PAN2, FMO2, CCND1, ADCYAP1, TBC1D1,
CYP51A1, PKP3, KCNJ12, ERLIN1, ATP5F1D, CD6, CCR9, DDX28, PLCB3, ACVR1, PAIP1, CNMD, INF2, ACO2, PPIL2, SMNDC1, EDEM3, CARMIL1, CDH4, SH3BP5, CAPN10, NIPSNAP1, COL10A1, NOTCH1, ASIC2,
EN1, TLCD3A, CACNG5, PRCP, SLC14A2, DDIT4, AOX1, CCL25, CFAP68, AQP1, UBE2C, REEP5, ATP2B2, GYG2, CEP97, PRKAR1A, TUBB6, EGFR, SPACA9, SMC1A, BAP1, JPT2, CEP76, C1orf35, RFX5,
CCDC59, AMZ2, CDHR1, PXMP2, ARHGAP35, HTR5A, NPBWR2, UBQLN2, ACSBG1, CMPK1, CFH, HEMK1, AP2S1, EPS8, CPN2, FGF5, REEP4, C11orf71, CD44, FAM149B1, BATF, ING1, FBXO11, AK2, UTP25,
C5, GPR137, GLP2R, OR10J1, CLDN15, ABCF2, CHD8, CYLD, MACROH2A1, DTNA, PTK2B, L1CAM, REG1CP, COLGALT2, DPT, CACNB2, CST8, ABCA1, RREB1, BBIP1, SYNGR3, DPM2, HAVCR1, DUSP5, GAPDH,
CTRL, GCFC2, HNF4G, ATP11A, ARHGAP33, NABP1, SORBS3, NPEPL1, CDC40, HNRNPH2, MLN, LAP3, ATP2B3, GYS1, ATP2A3, FOXG1, AKR1B1, ZNF148, TRIM13, NCAPD3, RPA1, HNRNPAB, PGR, IGLL1, CACNG4,
KAT7, BMP10, KHDRBS3, ADH5, PNLIPRP2, TDRD3, APOO, NR0B2, IL17RC, SOX11, GZMA, UTP14A, APOE, BCLAF1, BNC2, C1QB, HOMER2, NR0B1, ITGA4

Down-regulated or lower (49):
- TRAPPC3 (trafficking protein particle complex subunit 3)
- AAK1 (AP2 associated kinase 1)
- ALDH18A1 (aldehyde dehydrogenase 18 family member A1)
- LMF2 (lipase maturation factor 2)
- ATP6V1D (ATPase H+ transporting V1 subunit D)
- BMP2K (BMP2 inducible kinase)
- CDX4 (caudal type homeobox 4)
- EGFR (epidermal growth factor receptor)
- EHD1 (EH domain containing 1)
- ANAPC5 (anaphase promoting complex subunit 5)
- BHMT2 (betaine--homocysteine S-methyltransferase 2)
- NPEPL1 (aminopeptidase like 1)
- FAM222B (family with sequence similarity 222 member B)
- PLEKHH3 (pleckstrin homology, MyTH4 and FERM domain containing H3)
- ASS1 (argininosuccinate synthase 1)
- CYP2E1 (cytochrome P450 family 2 subfamily E member 1)
- GM2A (ganglioside GM2 activator)
- DNTTIP2 (deoxynucleotidyltransferase terminal interacting protein 2)
- SESN1 (sestrin 1)
- RAB11FIP2 (RAB11 family interacting protein 2)
- HTR3A (5-hydroxytryptamine receptor 3A)
- ITSN1 (intersectin 1)
- KLK8 (kallikrein related peptidase 8)
- MRPS2 (mitochondrial ribosomal protein S2)
- NR1H2 (nuclear receptor subfamily 1 group H member 2)
- CPNE6 (copine 6)
- H2BC8 (H2B clustered histone 8)
- STX1A (syntaxin 1A)
- CNIH1 (cornichon family member 1)
- AP3S2 (adaptor related protein complex 3 subunit sigma 2)
- FERMT2 (FERM domain containing kindlin 2)
- FLJ11292
- ATP2C2 (ATPase secretory pathway Ca2+ transporting 2)
- B3GALT2 (beta-1,3-galactosyltransferase 2)
- HAND2 (heart and neural crest derivatives expressed 2)
- BCL6 (BCL6 transcription repressor)
- IFT46 (intraflagellar transport 46)
- EIF1AX (eukaryotic translation initiation factor 1A X-linked)
- OXCT1 (3-oxoacid CoA-transferase 1)
- HROB (homologous recombination factor with OB-fold)
- IL6ST (interleukin 6 cytokine family signal transducer)
- HS3ST1 (heparan sulfate-glucosamine 3-sulfotransferase 1)
- DDX19A (DEAD-box helicase 19A)
- CD7 (CD7 molecule)
- PRUNE1 (prune exopolyphosphatase 1)
- KLHL20 (kelch like family member 20)
- PFKL (phosphofructokinase, liver type)
- KCNAB1 (potassium voltage-gated channel subfamily A regulatory beta subunit 1)
- ABHD5 (abhydrolase domain containing 5, lysophosphatidic acid acyltransferase)
